Organism: Homo sapiens
Source: Enrichr library LINCS L1000 Chem Pert Consensus Sigs
Set type: genes differentially expressed after treatment with a drug or compound
Resource: https://maayanlab.cloud/sigcom-lincs/#/Download

Up-regulated or higher (248):
TSPAN5, SERPING1, SLC4A4, NFKBIA, TFDP1, SERPINF1, STOM, CNOT7, GSTA1, FOXN3, SMAD1, CXCL11, AK4, LRRC1, ESD, MPO, PSMC3, DNAJA3, RAB31, PAN2, NREP, RTN2, OAS3, DUSP1, CITED2,
POLE2, SEPHS1, SDC2, FZD5, IFIT1, IFRD2, GBP1, FILIP1L, LAP3, RIDA, CTSZ, DKK3, ADAM9, NNMT, PTPN1, TMEM243, RBM3, PPP2CB, HACD3, MTERF3, ARID5B, MRPL15, DNAJB6, ITGBL1, PAFAH1B1,
MAN2A1, DSE, CCNC, PRIM1, KRT7, CALD1, CA2, ACTB, LEPROTL1, NDUFAB1, CYB5A, PLLP, PCMTD2, PBK, BHMT2, PPP4R1, PTGER3, MRPS28, PDGFRA, SLC38A1, EIF2S3, LMNB1, YBX3, PRKAG2, TMEM176B,
MRTO4, MRPS12, ZNF281, CFH, NCOA3, KLF6, PLS3, TPBG, TRIM14, PLXNA2, SNAP25, MCM3, NCK2, SAP30, CEBPD, ELANE, TMEM165, MRPL13, FANCG, PMAIP1, PSRC1, SELENOT, ERLIN1, CCNA2, PLOD2,
BEX3, THAP11, DDAH1, FNDC3B, ECHDC3, CD302, SPARCL1, PRDX3, SLC16A1, CUL1, CILP, GINS1, OXA1L, ENPP2, DNAJA1, NDUFB6, ATAD2, AURKB, MME, IMPA2, IRS2, CIAO3, S100A8, ELK3, RGS1,
MAOB, PGAM1, HNRNPM, TRIM22, CYP4B1, DDX21, TNS3, A2M, CPE, ZNF395, SMAD4, TXNIP, GLUD2, KRT8, PKP2, TLR2, CD163, REXO2, ACSL1, DDIT4, SPARC, SNAI2, PLEKHA1, NPR3, SLC1A3,
GSTM3, CANX, C4BPA, EFHD1, HSP90AA1, CDCA3, CHIC2, MT1E, MTUS1, SGK1, THBS1, SNX7, HSD17B2, TRAM1, KLF9, GAL, GJA1, PXDN, PLK1, KHDRBS3, TSC22D3, NFIB, TIPARP, RAN, RGCC,
GAS1, PUF60, LOX, OXTR, ZBTB16, FANCI, ZNF22, CP, MNDA, UGP2, UNG, AHCY, GRAMD2B, TIMM9, ARNT2, TMEM204, MYC, VCAN, AREG, DEPDC1, IRAK3, LSM5, FOXO3, GNA11, TMT1A,
C1QB, RIN2, CXCL9, MPZL2, SPON1, HOPX, IPO5, CXCL10, LGALS2, SNX10, PRDX4, CAV1, NNT, PER1, RCN2, CRYBG1, ELOVL2, MBD2, GLUL, RANBP1, SELENOP, HOXC6, BEX1, PCLAF, HSPA8,
SLC31A2, VGLL3, PCSK6, INSR, MFAP5, DRAM1, SLC38A2, EIF5A, TCFL5, CPM, ASPH, NPTX2, GADD45B, IFNGR1, TYMS, RAF1, CTDSPL, SLCO4A1, FKBP5, PHACTR2, DEPP1, MBTPS1, KANK1

Down-regulated or lower (245):
ABCC5, ABHD11, ACP5, AGR2, AHI1, AHNAK2, AKR1B10, ALDH1A2, ALDH1A3, ARFGAP3, ARHGEF2, ARHGEF3, ARID4B, ARL4C, ARMCX1, ARMCX6, ASAP2, ASXL2, ATF3, ATP2B1, BCL3, BIN1, BLVRB, BMP2, BMP4,
BTG3, BUD23, CAPN3, CARMIL1, CCL2, CCL20, CDK17, CDKN1A, CEACAM5, CEACAM6, CFTR, CHRDL1, CHST1, CLDN3, CLGN, CLIP2, CLU, CNOT4, CPB1, CRISP3, CRYBG3, CSTB, CTH, CTSW, CXCL1,
CXCL2, CXCL3, CXCL5, CXCL6, CXCL8, CYCS, CYP1A1, CYP1B1, CYP51A1, DDAH2, DDIT3, DHCR7, DHRS2, DIRAS3, DLGAP4, DNMBP, DUSP10, DUSP14, DUSP5, DUSP6, DYRK3, ECM1, EFHD2, EFNB2, EGR3,
EIF1AY, ELF3, EMP3, ENO2, EPHA2, EPHX1, ESR1, FAM117A, FAXDC2, FGF13, FLNA, FOSL1, FXYD3, G0S2, G6PD, GALC, GATA2, GATA6, GDF15, GEM, GPM6B, GPNMB, GPRC5A, GPX2, GRIA2,
GSTP1, HBEGF, HDAC9, HES1, HMG20B, HMGCS1, HMGCS2, HMOX1, HPCAL1, HTATIP2, ICAM2, IER2, IER3, IER5, IFRD1, IGFBP4, IL2RG, IL6, INPP1, INSIG1, IRF6, JAG1, JUN, KCTD5, KLK11,
KRT13, KRT15, KRT16, KRT19, KRT6A, KRT81, LAMC2, LCK, LCN2, LEF1, LEFTY1, LGALS1, LGALS3, LIF, LPXN, LRRC32, LSP1, LTF, MEF2C, MEIS1, MICAL1, MLPH, MMD, MMP1, MMP7,
MSMO1, NAMPT, NELL2, NEU1, NFATC3, NLRP2, NOTCH1, NPC1, NQO1, NR4A1, NR4A2, NR4A3, NTRK2, NTS, OLFM4, PDLIM4, PENK, PHF1, PHLDA1, PHLDA2, PIP, PLAUR, PLSCR3, PNP, PPFIA1,
PPP1R15A, PRAME, PROM1, PTCH1, PTGS2, PYCARD, QPCT, RASA1, RCBTB2, RDH11, RELB, RGS2, RHOC, RNF167, RPRD2, RPS4Y1, RRBP1, S100P, SCG5, SELE, SEMA4C, SERPINE2, SFXN3, SH2B3, SLC12A2,
SLC38A6, SLC44A4, SLCO1B3, SMAD3, SOAT1, SOX9, SPP1, SQSTM1, SRD5A1, SRPX, STAB1, STAT4, STX1A, SYT11, TACSTD2, TCN1, TFF1, TGFA, THBD, TKTL1, TM4SF1, TMEM158, TNFAIP2, TNFRSF10B, TPD52,
TPD52L1, TRIB2, TRIB3, TRIOBP, TUBB2B, TXNDC9, UBR4, UCP2, UGDH, VAT1, VEGFA, WIF1, XPNPEP1, XYLT1, ZEB2, ZFP36L1, ZMAT3, ZNF226, ZNF432, ZNF586

Gene list: Prednisone
